CPC013 MCF7 24H-imatinib-10.0
Homo sapiens, Enrichr library LINCS L1000 Chem Pert

Set type: genes differentially expressed after treatment with a drug or compound
Resource: https://clue.io/

Up-regulated or higher (42):
- AAGAB (alpha and gamma adaptin binding protein)
- ADH5 (alcohol dehydrogenase 5 (class III), chi polypeptide)
- AMACR (alpha-methylacyl-CoA racemase)
- AOX1 (aldehyde oxidase 1)
- APEH (acylaminoacyl-peptide hydrolase)
- APMAP (adipocyte plasma membrane associated protein)
- ASAP2 (ArfGAP with SH3 domain, ankyrin repeat and PH domain 2)
- ASCC3 (activating signal cointegrator 1 complex subunit 3)
- ATXN2L (ataxin 2 like)
- BHLHE40 (basic helix-loop-helix family member e40)
- CLEC16A (C-type lectin domain containing 16A)
- CLN8 (CLN8 transmembrane ER and ERGIC protein)
- CMAS (cytidine monophosphate N-acetylneuraminic acid synthetase)
- COPS7B (COP9 signalosome subunit 7B)
- CPNE6 (copine 6)
- DDX31 (DEAD-box helicase 31)
- EXT1 (exostosin glycosyltransferase 1)
- F3 (coagulation factor III, tissue factor)
- FERMT2 (FERM domain containing kindlin 2)
- HNRNPH2 (heterogeneous nuclear ribonucleoprotein H2)
- HS2ST1 (heparan sulfate 2-O-sulfotransferase 1)
- HUS1 (HUS1 checkpoint clamp component)
- KCTD14 (potassium channel tetramerization domain containing 14)
- NPBWR2 (neuropeptides B and W receptor 2)
- NPEPL1 (aminopeptidase like 1)
- NR3C1 (nuclear receptor subfamily 3 group C member 1)
- OLFML2B (olfactomedin like 2B)
- PCK2 (phosphoenolpyruvate carboxykinase 2, mitochondrial)
- PGAM1 (phosphoglycerate mutase 1)
- PIN1P1 (peptidylprolyl cis/trans isomerase, NIMA-interacting 1 pseudogene 1)
- PMP22 (peripheral myelin protein 22)
- PRPF18 (pre-mRNA processing factor 18)
- REEP4 (receptor accessory protein 4)
- SH3BP5 (SH3 domain binding protein 5)
- SMNDC1 (survival motor neuron domain containing 1)
- SOX11 (SRY-box transcription factor 11)
- SRCAP (Snf2 related CREBBP activator protein)
- TCERG1 (transcription elongation regulator 1)
- TMEM230 (transmembrane protein 230)
- XK (X-linked Kx blood group antigen, Kell and VPS13A binding protein)
- ZNF821 (zinc finger protein 821)
- ZNF83 (zinc finger protein 83)

Down-regulated or lower (21):
CDK16, ZNF783, BCAT1, ARIH2, ZSCAN12, DOCK6, DCTN5, ANKRD36BP2, FBN1, ZNHIT6, IFNA2, TFDP1, ABHD6, PAK4, ZNHIT2, FGA, DNAJC4, ZSCAN2, ZNF79, ST3GAL5, KLHL21
